Gene set: OAS2
Species: Homo sapiens
Database: Enrichr library LINCS L1000 CRISPR KO Consensus Sigs
Set type: genes differentially expressed after knockdown, knockout, mutation or overexpression of the named gene
Resource: https://maayanlab.cloud/sigcom-lincs/#/Download

Up-regulated or higher (243):
DDX3X, OXA1L, STC2, WDR19, DLC1, LHFPL6, SCGB2A2, HMOX1, TJP2, MTUS1, KLC1, MX1, TUBB2B, ANK2, CYP26B1, ITIH5, CHAC1, GNG11, LOXL2, SLAMF1, PROM1, AMOTL2, WASL, CXCL14, IFRD1,
KRT17, RET, KRT14, IRF7, RBP4, RAPGEF2, FKBP11, SERPING1, PLIN1, PKD2, MPRIP, LY6E, ARHGAP29, NPIPA1, MTCL1, TRIO, FIS1, ACSL1, ZNF83, MT1E, DPT, TAF1D, NRP1, EGFL6, ADH1B,
NFATC3, HOXC6, GAREM1, RBMS1, PCOLCE, RHOD, FXR1, CCL19, PPP1R1A, TNFRSF10B, RRAD, DUSP6, XPO7, MAGEA3, DEPP1, PCOLCE2, EHD3, SYNE1, RFTN1, THBS4, CAV2, PDLIM2, RGS16, TMPRSS3, FGFR1,
SULT1C2, PTK2, RPL10, IFIT1, TWIST1, BAZ1A, CRISP3, IGF2BP3, PDE4DIP, CXCL13, ECM1, CDH5, CLEC11A, SSBP2, MFAP5, APOD, GOLGA8H, ITSN2, SASH1, RSRP1, IFI44L, JMJD6, ISG15, RBPMS, ADIPOQ,
COL6A2, RGS5, MORC2, PDGFRL, CSRP2, SERPINB2, FHL1, PILRB, LONP2, IFI44, GOLM1, PENK, ADIRF, TNFAIP6, COL14A1, ASPN, ARHGEF10, PTPRM, IFI27, GAS1, SQSTM1, OGN, UPF3B, UCHL1, CTSK,
PLAAT3, ARHGEF7, HOMER1, CXCL12, KRT7, DNAJC2, CCN1, PMAIP1, ARHGEF2, SLC39A14, CRCT1, MAGEA6, FSTL1, FMOD, ACKR1, PAPSS2, G0S2, JAK1, ADRB2, SOX4, RRAGD, PABPC4, CAV1, FBLN2, BST2,
PEG10, PNN, SPRED2, ELF4, AKAP12, PRRC2C, GSTP1, EFHD1, ATP6V1D, MAGEA1, GULP1, CRYAB, SAMD4A, HSPB8, IGSF3, OXTR, MX2, SRPX, MXRA7, PSCA, GOLGA8A, GPX3, TFPI2, PLS3, PLA1A,
ADAM12, LAMB1, ADAMTS5, IGF2R, RUFY2, ADGRL2, PFKFB3, JMJD1C, LAMA2, NNMT, MID1, GNAS, NXN, MGLL, STAT6, ERG, DDR2, RABGGTB, ACADVL, NOTCH2NLA, CXCL5, RND3, MFAP4, MSX1, PLXNA1,
FABP4, AMDHD2, MVP, NPY1R, CAPN2, AKAP8, COL6A1, TXLNA, PPL, UBR4, EMP1, MAFB, MET, HSPA1A, SPON2, PNISR, TNIP1, MITF, LIMCH1, PSMD4, FABP5, MAST4, ZFHX4, MYC, LAMC1,
IER5, SFRP1, LAMB2, IRS1, HTR2B, ADAMTS1, CTSA, PXDN, CX3CL1, SCAF4, XAF1, ADGRF5, AMIGO2, ENTPD4, FAM50A, SCGB2A1, SCGB1D2, FHL2

Down-regulated or lower (247):
WDR7, SULT1B1, TRMT5, GATM, NR2F1, CEACAM5, MUC2, PLAC8, NXPE4, ASF1A, CASP10, AGPAT1, KRT20, HS2ST1, IL7R, ID1, MYCL, SNAP25, NEK2, RNF128, ITIH2, VSNL1, JCHAIN, HMGCS2, TMEM176A,
RNF43, SRD5A1, CRLF1, POLE2, YWHAZ, ARRB2, FZD5, LPAR6, PEX2, SSBP3, CEMIP, MAD2L1, KLHDC8A, TM6SF1, HSD11B2, ACAT2, PRPF4, GPA33, PID1, VANGL1, CHP1, TMEM123, PAK1, IDH2, NREP,
MAP3K5, DUOX2, ASB13, AQP3, MYBL2, TCEAL1, LXN, EREG, CORO2A, DCK, COMMD8, MS4A12, NHERF1, FERMT1, ACOX2, TMEM14A, RNF5, YWHAH, CHL1, WFDC2, SELENOP, DCXR, ZFAND1, AK5, EIF5A,
UGT2B17, RPS4Y1, SORL1, WFDC1, LYZ, MDFIC, COQ2, PDE4B, CA2, PRKACB, DHCR7, IGSF6, PF4, TLK2, ATP10B, PTBP3, AKR7A3, NBL1, PIGR, INSIG1, THAP12, NUCKS1, LCN2, ASH2L, PSMD10,
STAR, PSPH, CDCA4, HDHD3, LITAF, OIP5, CTSS, CCNA2, SIDT1, SPOCK2, DIRAS3, MAP7, ARHGAP15, CNOT8, PMP2, PCP4, RUBCNL, DACH1, PPOX, FYB1, FST, POLE3, ORC4, MAGT1, CLCA4,
BMP4, SLC35A3, RNASE6, LSM2, SLC27A2, GGH, TXNDC9, SIRT3, NUDT21, MSMO1, NUSAP1, KLRB1, VIPR1, NRGN, ADA2, NQO1, MPO, GLO1, CLDN3, CLCA1, LMNB1, DHRS3, NTS, KDM5D, FCGBP,
CHN2, RPRD1A, CTNNB1, NMU, SERINC5, VBP1, ASGR2, RGS10, OTULINL, APOC1, TMEM158, TSPAN6, SLC44A4, TXNL1, TDP2, CAPG, CPE, TCEA1, PUF60, PTPRO, CD2, CD177, SOSTDC1, EVI2A, MSH2,
HLA-DQA1, AOC1, TCF21, NANS, CXCR4, RBP1, DEFA6, SPINK4, CPA3, BIRC5, FABP1, CSTA, GCLC, NELL2, COG7, ERLIN2, GLOD4, MMP12, SPTSSA, NR3C2, FGL2, TPD52, SLC22A4, EIF1AY, FPGT,
NUDT4, MSMB, RCBTB2, SSX2IP, RNASEH2A, DAZAP2, GPM6A, PCSK1, IFITM1, EPHB2, TMEM38B, OLFM4, ZDHHC4, ATG5, CXADR, MAP2K6, LTBP1, SLC47A1, HMGN4, GCA, CD48, NOX1, PLEKHF2, TFDP2, TMEM14B,
FCER1A, PARM1, PTPRZ1, ALDH3A2, SLC26A3, GPX2, CAMK2N1, VIL1, ANG, TRMT2B, CASP1, MUC4, NDFIP1, SERPINE2, ZFP36L2, CDH1, FABP7, ADORA2B, NCAM1, ZG16, NR4A2, RARRES1
